# Goserelin (acetate)_SW480

Organism: Homo sapiens
Source: Harmonizome dataset Tahoe Therapeutics Tahoe 100M Perturbation Atlas
Set type: drug perturbation
Association: gene-drug perturbation associations by differential expression of gene following drug perturbation
Measurement: gene expression by RNA-seq

Goserelin (acetate) perturbation in SW480 cell line (Tahoe Therapeutics)

Increased expression (100):
- SLC2A3 (solute carrier family 2 member 3)
- NKD1 (NKD inhibitor of Wnt signaling pathway 1)
- HNRNPA2B1 (heterogeneous nuclear ribonucleoprotein A2/B1)
- HSPA8 (heat shock protein family A (Hsp70) member 8)
- EZR (ezrin)
- MYH9 (myosin heavy chain 9)
- DSPP (dentin sialophosphoprotein)
- DCBLD2 (discoidin, CUB and LCCL domain containing 2)
- INTS6 (integrator complex subunit 6)
- VMP1 (vacuole membrane protein 1)
- NFAT5 (nuclear factor of activated T cells 5)
- HIVEP2 (HIVEP zinc finger 2)
- LMO7 (LIM domain 7)
- AHNAK (AHNAK nucleoprotein)
- SAMD4A (sterile alpha motif domain containing 4A)
- SMURF2 (SMAD specific E3 ubiquitin protein ligase 2)
- EIF4G2 (eukaryotic translation initiation factor 4 gamma 2)
- SLC5A3 (solute carrier family 5 member 3)
- APLP2 (amyloid beta precursor like protein 2)
- YAP1 (Yes1 associated transcriptional regulator)
- ASPH (aspartate beta-hydroxylase)
- VCL (vinculin)
- MACF1 (microtubule actin crosslinking factor 1)
- NPM1 (nucleophosmin 1)
- PTPN14 (protein tyrosine phosphatase non-receptor type 14)
- SMAD3 (SMAD family member 3)
- HSP90AB1 (heat shock protein 90 alpha family class B member 1)
- ITPR2 (inositol 1,4,5-trisphosphate receptor type 2)
- SPTBN1 (spectrin beta, non-erythrocytic 1)
- EIF3A (eukaryotic translation initiation factor 3 subunit A)
- ITGA2 (integrin subunit alpha 2)
- BCL2L1 (BCL2 like 1)
- HSP90AA1 (heat shock protein 90 alpha family class A member 1)
- RAD51B (RAD51 paralog B)
- MSN (moesin)
- LRMDA (leucine rich melanocyte differentiation associated)
- PDLIM5 (PDZ and LIM domain 5)
- LOC102724023 (glutamine amidotransferase class 1 domain containing 3B)
- ZBTB38 (zinc finger and BTB domain containing 38)
- SPATA13 (spermatogenesis associated 13)
- EIF4A2 (eukaryotic translation initiation factor 4A2)
- PPP1R15A (protein phosphatase 1 regulatory subunit 15A)
- NCEH1 (neutral cholesterol ester hydrolase 1)
- EGFR (epidermal growth factor receptor)
- AXIN2 (axin 2)
- GLI3 (GLI family zinc finger 3)
- BCAR3 (BCAR3 adaptor protein, NSP family member)
- SPTAN1 (spectrin alpha, non-erythrocytic 1)
- DNAJC5 (DnaJ heat shock protein family (Hsp40) member C5)
- CD44 (CD44 molecule (IN blood group))
- DOCK5 (dedicator of cytokinesis 5)
- CTSB (cathepsin B)
- KPNA4 (karyopherin subunit alpha 4)
- ROCK2 (Rho associated coiled-coil containing protein kinase 2)
- TJP1 (tight junction protein 1)
- HUWE1 (HECT, UBA and WWE domain containing E3 ubiquitin protein ligase 1)
- DSCAM (DS cell adhesion molecule)
- TNS3 (tensin 3)
- ACTN1 (actinin alpha 1)
- RPS3 (ribosomal protein S3)
- SEPTIN9 (septin 9)
- MAP4K4 (mitogen-activated protein kinase kinase kinase kinase 4)
- CENPF (centromere protein F)
- ANO6 (anoctamin 6)
- EXOC4 (exocyst complex component 4)
- SFPQ (splicing factor proline and glutamine rich)
- RPL14 (ribosomal protein L14)
- CORO1C (coronin 1C)
- MCC (MCC regulator of Wnt signaling pathway)
- DYNC1H1 (dynein cytoplasmic 1 heavy chain 1)
- DDX5 (DEAD-box helicase 5)
- PITPNC1 (phosphatidylinositol transfer protein cytoplasmic 1)
- ASAP1 (ArfGAP with SH3 domain, ankyrin repeat and PH domain 1)
- CHST11 (carbohydrate sulfotransferase 11)
- DNAJC15 (DnaJ heat shock protein family (Hsp40) member C15)
- IMMP2L (inner mitochondrial membrane peptidase subunit 2)
- DOCK4 (dedicator of cytokinesis 4)
- SIPA1L1 (signal induced proliferation associated 1 like 1)
- EIF4G1 (eukaryotic translation initiation factor 4 gamma 1)
- SET (SET nuclear proto-oncogene)
- HNRNPU (heterogeneous nuclear ribonucleoprotein U)
- RCOR1 (REST corepressor 1)
- SERPINE1 (serpin family E member 1)
- MAN1A1 (mannosidase alpha class 1A member 1)
- FAT1 (FAT atypical cadherin 1)
- RPS2 (ribosomal protein S2)
- EEF1A1 (eukaryotic translation elongation factor 1 alpha 1)
- AATF (apoptosis antagonizing transcription factor)
- YBX3 (Y-box binding protein 3)
- TEAD1 (TEA domain transcription factor 1)
- CDC42BPA (CDC42 binding protein kinase alpha)
- OGT (O-linked N-acetylglucosamine (GlcNAc) transferase)
- OSBPL10 (oxysterol binding protein like 10)
- CTNNA1 (catenin alpha 1)
- RBM12 (RNA binding motif protein 12)
- DYRK1A (dual specificity tyrosine phosphorylation regulated kinase 1A)
- ZSWIM6 (zinc finger SWIM-type containing 6)
- GOLGB1 (golgin B1)
- DST (dystonin)
- TRIM44 (TRIM family member 44)

Decreased expression (100):
GAPDH TMSB10 RPLP1 HSP90B1 PABPC1 RPL35A PHLDA1 HMGA1 RPS24 EEF2 VIM TPT1 POLR2A RPLP2 RPS13 KRT18 CDH13 ACTG1 RPL36A RPL7A RPS19 RPS25 RPL27A HSPA5 EIF1
PERP RPL32 RPS23 MAML2 KPNB1 RPL23 TMEM123 PKM RPL19 CDKAL1 RPLP0 P4HB KRT8 RPS16 EIF2S3 RPL31 ITGB4 RPL12 RPS5 RPL11 GNAS RPL8 ESYT2 ZMYND8 RPS11
RPL28 P4HA1 TPM4 BIRC6 PFN1 AKAP12 GLG1 VDAC1 DLG1 ZBTB20 RPL37 HMGB1 RPL5 RPL38 RPS15 RPS20 CCND1 TUBA1B SEMA3A S100A6 ANO1 SLC25A36 EEPD1 WDFY2 THOC2
CANX SKAP1 KHDRBS1 EIF2S2 IARS1 CHCHD2 MORF4L2 PGK1 RPS29 FTH1 FUT8 PPFIBP1 EPB41 MON2 RPS6 DEK NIPSNAP2 WASF2 PIBF1 TUBB FTL GARS1 RPS27A SLC25A5 ASNS
